Organism: Homo sapiens
Source: Enrichr library LINCS L1000 Chem Pert
Set type: genes differentially expressed after treatment with a drug or compound
Resource: https://clue.io/

Up-regulated or higher (100):
ABCA1, ACACB, ADAM10, AEBP1, ASPN, ATP9A, BEX1, CADPS2, CAMK2N1, CD55, CDK19, CDKN1A, CRISP3, CSTA, CTDSPL, CTTN, CYTH1, DDB2, DEPP1, DLG5, DUSP6, EGR1, EIF4B, EVL, FLRT2,
FOXN3, FOXO4, FXR1, GAB2, GABRP, GALC, GDF15, GUSB, HBP1, HDAC6, HES1, HEY1, HOXA5, HS3ST1, HSD17B2, INSR, IQGAP1, IRS2, ITGBL1, KRT19, LAMA4, LIG1, MAN2A1, MAP2K5, MAP4K4,
MEG3, MFAP2, MMP11, MPST, MTA1, MZT2A, NAV2, NEBL, NELL2, NFE2L2, NOP53, OSBPL9, P4HTM, PIGB, PLAAT3, PLPP2, PLSCR4, PNKP, POSTN, PSPH, PTEN, RABGAP1L, RALGDS, RASA1, RGS16,
RGS4, RPS6KA5, S100P, SFRP4, SHC1, SOX4, SPINK1, SPSB3, SRPX, SWAP70, SYNE2, SYT1, TCN1, TLE2, TPP1, TRIM22, TRIP6, TTC3, UBR7, VAT1, WDR13, WDTC1, WEE1, XIST, ZNF83

Down-regulated or lower (149):
SDC2 SQLE EPHX1 HPRT1 S100A2 CLIC5 CXCL6 ALDH18A1 TUBB2A FOXF1 BNIP3 ADAMTS1 SC5D CYCS CXCL1 GRB10 ESR1 ODC1 RRP12 MIR22HG LRIG1 STC2 BLCAP ZNF589 PNP
BID CTSC PLTP ATP2B4 CLU UCHL3 TAGLN2 GUCY1B1 COL6A1 DHCR24 TNC CYP51A1 GYG1 SLC16A3 ATP1B1 FHL1 PIK3R1 IGFBP3 BAG3 OAT LOXL1 PPIC SST TNFAIP2 IGFBP4
CXCL9 PPP1R2 PLPP3 CD47 PCP4 BAG2 CXCL8 CD58 KLF4 TPSAB1 RDH11 FADS1 ZMYM2 MAN1A1 NAT1 FAM162A GSTM3 CCL2 IGKC DEGS1 KLK11 COXFA4L2 THY1 CPB1 IL1R1
CD14 SCRG1 STC1 CA12 CXCL5 PRPS1 FADS2 PEA15 SCD CTSB SRGN COX11 PLOD2 MOCS2 PTGDS PTP4A1 PRPF4 NFKBIA IL32 PI3 IGFBP2 CCND2 BASP1 ATF5 PRSS2
ACAT2 NRN1 HSPB8 GGH MSMO1 BPHL CXCL10 CAP2 COL6A2 AK4 TMEM47 TOX3 PKM ASS1 CHORDC1 AOC1 TFRC PGM1 GEM AIMP2 ANXA7 INSIG1 FKBP14 HMGCS1 TMEM100
PDZK1 ENO1 EGLN3 P4HA1 MMP12 DMTF1 PDGFRA CADM1 ZIC1 PFN2 TNFAIP3 TPSB2 PGAM1 DDIT4 CRYAB PAX8 TIMM8B PALLD LMO4 HIGD1A BCHE GPX3 PEX3 PGK1

Gene set: LJP007 HA1E 24H-GSK-1059615-1.11
